Organism: Homo sapiens
Source: Enrichr library LINCS L1000 Chem Pert
Set type: genes differentially expressed after treatment with a drug or compound
Resource: https://clue.io/

Up-regulated or higher (56):
- APBB2 (amyloid beta precursor protein binding family B member 2)
- RECK (reversion inducing cysteine rich protein with kazal motifs)
- ALDH3B1 (aldehyde dehydrogenase 3 family member B1)
- DNAJB2 (DnaJ heat shock protein family (Hsp40) member B2)
- ATP5MG (ATP synthase membrane subunit g)
- ACSBG1 (acyl-CoA synthetase bubblegum family member 1)
- PTPRC (protein tyrosine phosphatase receptor type C)
- CRYGB (crystallin gamma B)
- EP300 (EP300 lysine acetyltransferase)
- ZNF451 (zinc finger protein 451)
- USP14 (ubiquitin specific peptidase 14)
- PROS1 (protein S)
- TP53BP1 (tumor protein p53 binding protein 1)
- FAM50A (family with sequence similarity 50 member A)
- DNAAF2 (dynein axonemal assembly factor 2)
- ADH5 (alcohol dehydrogenase 5 (class III), chi polypeptide)
- HESX1 (HESX homeobox 1)
- DYNC1LI2 (dynein cytoplasmic 1 light intermediate chain 2)
- NUS1P3 (NUS1 pseudogene 3)
- AKAP13 (A-kinase anchoring protein 13)
- AKT3 (AKT serine/threonine kinase 3)
- XIST (X inactive specific transcript)
- APIP (APAF1 interacting protein)
- CRBN (cereblon)
- BHLHE40 (basic helix-loop-helix family member e40)
- SNHG20 (small nucleolar RNA host gene 20)
- ITPR1 (inositol 1,4,5-trisphosphate receptor type 1)
- ALDH3A1 (aldehyde dehydrogenase 3 family member A1)
- MYO1F (myosin IF)
- POU3F2 (POU class 3 homeobox 2)
- TBC1D1 (TBC1 domain family member 1)
- HK1 (hexokinase 1)
- HBS1L (HBS1 like translational GTPase)
- BNC2 (basonuclin zinc finger protein 2)
- PTK2B (protein tyrosine kinase 2 beta)
- ADCY9 (adenylate cyclase 9)
- BLOC1S1 (biogenesis of lysosomal organelles complex 1 subunit 1)
- PRL (prolactin)
- ITCH (itchy E3 ubiquitin protein ligase)
- FERMT2 (FERM domain containing kindlin 2)
- CRYGC (crystallin gamma C)
- HAVCR1 (hepatitis A virus cellular receptor 1)
- CCKAR (cholecystokinin A receptor)
- CENPN (centromere protein N)
- FDFT1 (farnesyl-diphosphate farnesyltransferase 1)
- BLNK (B cell linker)
- PTPN12 (protein tyrosine phosphatase non-receptor type 12)
- EXT1 (exostosin glycosyltransferase 1)
- RAC2 (Rac family small GTPase 2)
- TRIM13 (tripartite motif containing 13)
- SORBS3 (sorbin and SH3 domain containing 3)
- ARHGEF16 (Rho guanine nucleotide exchange factor 16)
- OR10J1 (olfactory receptor family 10 subfamily J member 1)
- PGAM1 (phosphoglycerate mutase 1)
- HFE (homeostatic iron regulator)
- ELAC2 (elaC ribonuclease Z 2)

Down-regulated or lower (13):
APOC4, BCLAF1, CLCNKB, ACKR4, PTK2, NRG1, ALDOC, CD3G, TRAPPC6A, ASGR2, GPR161, NOSIP, ASH1L

Gene list: CPC014 MCF7 6H-BRD-K35483542-10.0
